# Dapagliflozin_COLO 205

Organism: Homo sapiens
Source: Harmonizome dataset Tahoe Therapeutics Tahoe 100M Perturbation Atlas
Set type: drug perturbation
Association: gene-drug perturbation associations by differential expression of gene following drug perturbation
Measurement: gene expression by RNA-seq

Dapagliflozin perturbation in COLO 205 cell line (Tahoe Therapeutics)

Increased expression (100):
ARHGAP26, SNTB1, SPTBN1, RUNX1, BTBD9, ITGA6, CHST11, RNF43, B4GALT5, MACC1, SPATA13, SLC12A2, PTBP3, AOPEP, ARGLU1, MECOM, TRIM2, MGAT5, NRIP1, MYH9, ZBTB20, LRCH1, LRBA, DNAJC15, CREB3L2,
SREBF2, NAALADL2, SH3PXD2A, TJP2, DIAPH3, ETNK1, MBNL2, YAP1, NEBL, RASSF6, SPATS2L, CPEB4, DHFR, ATP11A, OARD1, FNDC3A, MSI2, PCCA, FOXP1, VPS13B, MACF1, UTY, BICRAL, SPRED1, ARHGAP32,
ATP10B, PTEN, UBAC2, ZNRF3, GSK3B, SPRED2, MAN1A1, DUSP16, ALPK1, IL20RA, MEIS2, FNIP2, EPSTI1, ETV6, FHIP1A, DDX17, TBL1XR1, MCTP2, FUT8, PRKCA, ATXN1, ABHD2, EHF, PDIA4, STK24,
HDAC4, RABGAP1L, MLPH, COG6, TMEM51, RBM26, SORBS1, TCF7L2, EXOC4, ARHGEF10L, GAREM1, KLF3, ACSL3, DSCAM, UBE2H, PHC3, NCKAP5, AHNAK, TNRC18, PRELID2, TMEM39A, RLIM, TOP2A, PDE4D, TMEM62

Decreased expression (100):
- TPT1 (tumor protein, translationally-controlled 1)
- B2M (beta-2-microglobulin)
- INTS6 (integrator complex subunit 6)
- GAPDH (glyceraldehyde-3-phosphate dehydrogenase)
- EGR1 (early growth response 1)
- PTMA (prothymosin alpha)
- EZR (ezrin)
- VCL (vinculin)
- IFI6 (interferon alpha inducible protein 6)
- ANXA2 (annexin A2)
- HLA-B (major histocompatibility complex, class I, B)
- LCN2 (lipocalin 2)
- PLSCR2 (phospholipid scramblase 2)
- MUC20 (mucin 20, cell surface associated)
- HSPA5 (heat shock protein family A (Hsp70) member 5)
- SQSTM1 (sequestosome 1)
- FTL (ferritin light chain)
- LYZ (lysozyme)
- RAB7A (RAB7A, member RAS oncogene family)
- RPL35A (ribosomal protein L35a)
- ZSWIM6 (zinc finger SWIM-type containing 6)
- ACTG1 (actin gamma 1)
- PABPC1 (poly(A) binding protein cytoplasmic 1)
- UBC (ubiquitin C)
- AREG (amphiregulin)
- GCLC (glutamate-cysteine ligase catalytic subunit)
- PKM (pyruvate kinase M1/2)
- TMSB10 (thymosin beta 10)
- RPL34 (ribosomal protein L34)
- SP100 (SP100 nuclear body protein)
- XAF1 (XIAP associated factor 1)
- MCL1 (MCL1 apoptosis regulator, BCL2 family member)
- TM4SF1 (transmembrane 4 L six family member 1)
- EIF1 (eukaryotic translation initiation factor 1)
- RPS8 (ribosomal protein S8)
- RPS6 (ribosomal protein S6)
- HSP90AA1 (heat shock protein 90 alpha family class A member 1)
- FOS (Fos proto-oncogene, AP-1 transcription factor subunit)
- SLC38A1 (solute carrier family 38 member 1)
- PERP (p53 apoptosis effector related to PMP22)
- LOC102724023 (glutamine amidotransferase class 1 domain containing 3B)
- RSAD2 (radical S-adenosyl methionine domain containing 2)
- ERN1 (endoplasmic reticulum to nucleus signaling 1)
- STS (steroid sulfatase)
- HCN1 (hyperpolarization activated cyclic nucleotide gated potassium channel 1)
- PHF3 (PHD finger protein 3)
- RPLP1 (ribosomal protein lateral stalk subunit P1)
- IFIT3 (interferon induced protein with tetratricopeptide repeats 3)
- TM4SF19 (transmembrane 4 L six family member 19)
- MORF4L2 (mortality factor 4 like 2)
- RPL23 (ribosomal protein L23)
- SPDYA (speedy/RINGO cell cycle regulator family member A)
- IGFBP3 (insulin like growth factor binding protein 3)
- CTNNA1 (catenin alpha 1)
- BLZF1 (basic leucine zipper nuclear factor 1)
- HSPH1 (heat shock protein family H (Hsp110) member 1)
- RPS24 (ribosomal protein S24)
- JUN (Jun proto-oncogene, AP-1 transcription factor subunit)
- ERO1A (endoplasmic reticulum oxidoreductase 1 alpha)
- EPCAM (epithelial cell adhesion molecule)
- STAT1 (signal transducer and activator of transcription 1)
- IRF1 (interferon regulatory factor 1)
- PLA2G2A (phospholipase A2 group IIA)
- ANKRD10 (ankyrin repeat domain 10)
- S100A6 (S100 calcium binding protein A6)
- RPLP0 (ribosomal protein lateral stalk subunit P0)
- HM13 (histocompatibility minor 13)
- LDHA (lactate dehydrogenase A)
- NDRG1 (N-myc downstream regulated 1)
- RPL37 (ribosomal protein L37)
- ENO1 (enolase 1)
- GFPT1 (glutamine--fructose-6-phosphate transaminase 1)
- POU2F2 (POU class 2 homeobox 2)
- ARF1 (ARF GTPase 1)
- RPL26 (ribosomal protein L26)
- TSC22D1 (TSC22 domain family member 1)
- NT5C3A (5'-nucleotidase, cytosolic IIIA)
- ATP1B1 (ATPase Na+/K+ transporting subunit beta 1)
- ARIH1 (ariadne RBR E3 ubiquitin protein ligase 1)
- MT2A (metallothionein 2A)
- STAT3 (signal transducer and activator of transcription 3)
- RPL11 (ribosomal protein L11)
- CSTB (cystatin B)
- S100A10 (S100 calcium binding protein A10)
- RPL37A (ribosomal protein L37a)
- TUFT1 (tuftelin 1)
- KLF5 (KLF transcription factor 5)
- HNRNPA2B1 (heterogeneous nuclear ribonucleoprotein A2/B1)
- PGK1 (phosphoglycerate kinase 1)
- SEC31A (SEC31 homolog A, COPII component)
- MCTP1 (multiple C2 and transmembrane domain containing 1)
- GULP1 (GULP PTB domain containing engulfment adaptor 1)
- SLC38A2 (solute carrier family 38 member 2)
- UBAP2 (ubiquitin associated protein 2)
- NUFIP2 (nuclear FMR1 interacting protein 2)
- EPS8 (EGFR pathway substrate 8, signaling adaptor)
- HLA-E (major histocompatibility complex, class I, E)
- RPL7L1 (ribosomal protein L7 like 1)
- PARP14 (poly(ADP-ribose) polymerase family member 14)
- RIGI (RNA sensor RIG-I)
